# CRCGN011_HEPG2_24H:G07

Organism: Homo sapiens
Source: Harmonizome dataset Carcinogenome Chemical Perturbation Carcinogenicity Signatures
Set type: small molecule perturbation
Association: gene-small molecule perturbation associations by differential expression of gene following small molecule perturbation
Measurement: gene expression by L1000 assay

fd & c blue no. 2 40.0 um perturbation at 24 h in HEPG2 (Carcinogenome)

Increased expression (44):
- NUDT9 (nudix hydrolase 9)
- HERC6 (HECT and RLD domain containing E3 ubiquitin protein ligase family member 6)
- INPP4B (inositol polyphosphate-4-phosphatase type II B)
- CARMIL1 (capping protein regulator and myosin 1 linker 1)
- ABCC5 (ATP binding cassette subfamily C member 5)
- DNAJB2 (DnaJ heat shock protein family (Hsp40) member B2)
- UBQLN2 (ubiquilin 2)
- RPP38 (ribonuclease P/MRP subunit p38)
- PEX11A (peroxisomal biogenesis factor 11 alpha)
- NOL3 (nucleolar protein 3)
- RXYLT1 (ribitol xylosyltransferase 1)
- CYCS (cytochrome c, somatic)
- RAB11FIP2 (RAB11 family interacting protein 2)
- KLHL9 (kelch like family member 9)
- KDM5A (lysine demethylase 5A)
- TEX10 (testis expressed 10)
- ACTL7A (actin like 7A)
- DIPK1A (divergent protein kinase domain 1A)
- ACVR2B (activin A receptor type 2B)
- DCUN1D4 (defective in cullin neddylation 1 domain containing 4)
- MAP3K4 (mitogen-activated protein kinase kinase kinase 4)
- GSTZ1 (glutathione S-transferase zeta 1)
- GPATCH8 (G-patch domain containing 8)
- P2RY6 (pyrimidinergic receptor P2Y6)
- EPHB2 (EPH receptor B2)
- LAX1 (lymphocyte transmembrane adaptor 1)
- CEBPD (CCAAT enhancer binding protein delta)
- TDRD7 (tudor domain containing 7)
- STBD1 (starch binding domain 1)
- CASP10 (caspase 10)
- CDCA4 (cell division cycle associated 4)
- BIRC2 (baculoviral IAP repeat containing 2)
- DHX58 (DExH-box helicase 58)
- LCN2 (lipocalin 2)
- MPC2 (mitochondrial pyruvate carrier 2)
- GATA2 (GATA binding protein 2)
- SLC35A5 (solute carrier family 35 member A5)
- IFI6 (interferon alpha inducible protein 6)
- KIF17 (kinesin family member 17)
- PRDX4 (peroxiredoxin 4)
- TMEM74B (transmembrane protein 74B)
- EXT2 (exostosin glycosyltransferase 2)
- HERC3 (HECT and RLD domain containing E3 ubiquitin protein ligase 3)
- CHN1 (chimerin 1)

Decreased expression (39):
LDHD, TARBP1, AARS1, GDF15, CCDC86, CDC20, CASP7, NT5DC2, PEG10, MAP7, PKIG, YME1L1, OXA1L, ST6GALNAC2, GNAS, ITFG1, CCNB2, TLCD3A, HEATR1, DSG2, RNF167, TCERG1, HLA-DMA, WDR7, LSM5,
ZNF586, PRPF4, FOS, HOXB5, MOCS2, TYK2, CEMIP2, TWF2, RAD51C, HMG20B, KLK1, RBM34, NAV2, IFT140
